# hydralazine-4282

Organism: Homo sapiens
Source: Harmonizome dataset CMAP Signatures of Differentially Expressed Genes for Small Molecules
Set type: small molecule perturbation
Association: gene-small molecule associations by differential expression of gene following small molecule perturbation
Measurement: gene expression by microarray

Increased expression (100):
- DYNC1LI2 (dynein cytoplasmic 1 light intermediate chain 2)
- POU3F1 (POU class 3 homeobox 1)
- KRT86 (keratin 86)
- GRK5 (G protein-coupled receptor kinase 5)
- SUGP1 (SURP and G-patch domain containing 1)
- IRF4 (interferon regulatory factor 4)
- CPEB3 (cytoplasmic polyadenylation element binding protein 3)
- GATA3 (GATA binding protein 3)
- SCNN1B (sodium channel epithelial 1 subunit beta)
- XPNPEP1 (X-prolyl aminopeptidase 1)
- THBS1 (thrombospondin 1)
- GIMAP6 (GTPase, IMAP family member 6)
- ADAP1 (ArfGAP with dual PH domains 1)
- DNAJA4 (DnaJ heat shock protein family (Hsp40) member A4)
- HR (HR lysine demethylase and nuclear receptor corepressor)
- RIBC2 (RIB43A domain with coiled-coils 2)
- ALG12 (ALG12 alpha-1,6-mannosyltransferase)
- FOLR2 (folate receptor beta)
- WNT3 (Wnt family member 3)
- DSG3 (desmoglein 3)
- LDLRAD4 (low density lipoprotein receptor class A domain containing 4)
- EDRF1 (erythroid differentiation regulatory factor 1)
- MRPL41 (mitochondrial ribosomal protein L41)
- GRM1 (glutamate metabotropic receptor 1)
- ITGAL (integrin subunit alpha L)
- MEF2D (myocyte enhancer factor 2D)
- MVB12B (multivesicular body subunit 12B)
- DHRS12 (dehydrogenase/reductase 12)
- COL9A3 (collagen type IX alpha 3 chain)
- LOXL3 (lysyl oxidase like 3)
- HOMER3 (homer scaffold protein 3)
- TK2 (thymidine kinase 2)
- NCLN (nicalin)
- SLC22A14 (solute carrier family 22 member 14)
- UGT2B15 (UDP glucuronosyltransferase family 2 member B15)
- RALGPS1 (Ral GEF with PH domain and SH3 binding motif 1)
- SAYSD1 (SAYSVFN motif domain containing 1)
- CYTH3 (cytohesin 3)
- DDX51 (DEAD-box helicase 51)
- PHYHIP (phytanoyl-CoA 2-hydroxylase interacting protein)
- ANKRD55 (ankyrin repeat domain 55)
- FOSL2 (FOS like 2, AP-1 transcription factor subunit)
- MAGOH2P (mago homolog 2, pseudogene)
- LOC100294391
- MEAK7 (MTOR associated protein MEAK7)
- RBMS2 (RNA binding motif single stranded interacting protein 2)
- NUDT7 (nudix hydrolase 7)
- ADGRF5 (adhesion G protein-coupled receptor F5)
- SELPLG (selectin P ligand)
- PDPN (podoplanin)
- CD40 (CD40 molecule)
- CDHR2 (cadherin related family member 2)
- ZNF93 (zinc finger protein 93)
- MORC1 (MORC family CW-type zinc finger 1)
- CNTFR (ciliary neurotrophic factor receptor)
- MUC3A (mucin 3A, cell surface associated)
- HRH3 (histamine receptor H3)
- NFKBIB (NFKB inhibitor beta)
- NIPAL2 (NIPA like domain containing 2)
- ZIM2 (zinc finger imprinted 2)
- PKP3 (plakophilin 3)
- RXRB (retinoid X receptor beta)
- VCL (vinculin)
- EML2 (EMAP like 2)
- HSPB7 (heat shock protein family B (small) member 7)
- AADAC (arylacetamide deacetylase)
- MAPK8IP2 (mitogen-activated protein kinase 8 interacting protein 2)
- MCF2L (MCF.2 cell line derived transforming sequence like)
- VCAN (versican)
- NCOR2 (nuclear receptor corepressor 2)
- CFB (complement factor B)
- NOVA2 (NOVA alternative splicing regulator 2)
- COX6A2 (cytochrome c oxidase subunit 6A2)
- GAD2 (glutamate decarboxylase 2)
- CEBPA (CCAAT enhancer binding protein alpha)
- PRUNE2 (prune homolog 2 with BCH domain)
- BMP5 (bone morphogenetic protein 5)
- PECAM1 (platelet and endothelial cell adhesion molecule 1)
- BUB1 (BUB1 mitotic checkpoint serine/threonine kinase)
- CD22 (CD22 molecule)
- H2AC15 (H2A clustered histone 15)
- ZNF343 (zinc finger protein 343)
- GPR17 (G protein-coupled receptor 17)
- LAT2 (linker for activation of T cells family member 2)
- KLHL22 (kelch like family member 22)
- CAMK1D (calcium/calmodulin dependent protein kinase ID)
- CRYGC (crystallin gamma C)
- CSF2RA (colony stimulating factor 2 receptor subunit alpha)
- SYMPK (symplekin scaffold protein)
- ABHD17B (abhydrolase domain containing 17B, depalmitoylase)
- SMO (smoothened, frizzled class receptor)
- CYP4F12 (cytochrome P450 family 4 subfamily F member 12)
- NPR1 (natriuretic peptide receptor 1)
- RGS14 (regulator of G protein signaling 14)
- A4GNT (alpha-1,4-N-acetylglucosaminyltransferase)
- TET3 (tet methylcytosine dioxygenase 3)
- NDUFAF5 (NADH:ubiquinone oxidoreductase complex assembly factor 5)
- MMP14 (matrix metallopeptidase 14)
- N4BP1 (NEDD4 binding protein 1)
- CA1 (carbonic anhydrase 1)

Decreased expression (96):
H4C3, DEPDC1, TRPS1, FRS3, NEK11, NABP1, RNF122, LOC390998, METTL2B, TEP1, MBIP, ARHGEF16, SPTBN2, COL21A1, ELP6, FCGR2A, CHST2, TANC2, VGF, CPAP, TAF15, LOC202181, PLEKHB1, THNSL1, ZNF816,
ETV6, PPT2, CLEC4E, CIRSR, GNG7, RFX7, RPS14P3, H4C4, H2AC14, CRISPLD2, GDPD3, TCEAL2, SSBP3, ADAP2, FOXN2, MMP3, IFIT2, PCOLCE, WDR25, FAM186A, SLC46A3, MIS18BP1, TLN1, POLL, USP20,
EDIL3, NFIX, ZNF639, SMPD2, CRY2, GALNT14, IDI2-AS1, SOX21, MXD3, IL6, NXPH4, ITIH2, PLEKHF1, MED18, SENP7, SGTA, CACNA2D2, H1-4, PRELID3A, TEAD1, H1-3, MED31, ZC3H4, MTA2, WFDC2,
ZNF76, HOXC5, SMG1, RASSF8, PACS1, HROB, CD82, CPLANE1, EGR2, NOL10, ANKRD36, PID1, GRM6, IL24, PDE12, TRIM21, ANKH, ZNF219, SP4, CHRNA9, IFI6
